# BD-68-ZT55_0.1uM

Organism: Homo sapiens
Source: Harmonizome dataset NIBR DRUG-seq U2OS MoA Box Gene Expression Profiles
Set type: drug perturbation
Association: gene-drug perturbation associations by differential expression of gene following drug perturbation
Measurement: gene expression by RNA-seq

Dose=0.1uM, Triclosan (Novartis, 5564)

Increased expression (36):
- NT5DC2 (5'-nucleotidase domain containing 2)
- RPS5 (ribosomal protein S5)
- RPL32 (ribosomal protein L32)
- FAM50A (family with sequence similarity 50 member A)
- HSD17B10 (hydroxysteroid 17-beta dehydrogenase 10)
- RPS15 (ribosomal protein S15)
- PDXK (pyridoxal kinase)
- CCT7 (chaperonin containing TCP1 subunit 7)
- RPL18A (ribosomal protein L18a)
- DLGAP5 (DLG associated protein 5)
- COX8A (cytochrome c oxidase subunit 8A)
- ABHD14B (abhydrolase domain containing 14B)
- MYL2 (myosin light chain 2)
- HYAL2 (hyaluronidase 2)
- EIF5AL1 (eukaryotic translation initiation factor 5A like 1)
- SNRPB (small nuclear ribonucleoprotein polypeptides B and B1)
- PELP1 (proline, glutamate and leucine rich protein 1)
- LOC112694756 (uncharaterized LOC112694756)
- PRAF2 (PRA1 domain family member 2)
- KRT17 (keratin 17)
- UBE2C (ubiquitin conjugating enzyme E2 C)
- GNA12 (G protein subunit alpha 12)
- IFT52 (intraflagellar transport 52)
- TUFM (Tu translation elongation factor, mitochondrial)
- RPS18 (ribosomal protein S18)
- PPP4C (protein phosphatase 4 catalytic subunit)
- RPL18 (ribosomal protein L18)
- GNG5 (G protein subunit gamma 5)
- EWSR1 (EWS RNA binding protein 1)
- REEP6 (receptor accessory protein 6)
- CST3 (cystatin C)
- AEBP1 (AE binding protein 1)
- HSPB1 (heat shock protein family B (small) member 1)
- RPS19 (ribosomal protein S19)
- PLD6 (phospholipase D family member 6)
- SIPA1L1 (signal induced proliferation associated 1 like 1)

Decreased expression (38):
ICE2, SAMD8, TPM1, CNBP, GLE1, IRF2BP2, SBDS, VDAC2, HECW1, SETD7, TYMS, PTPN12, IKBIP, TET3, FIGN, TGFBR2, ETV6, SMC1A, SRSF3, OGFRL1, YWHAQ, EPB41L3, ABHD2, FOXF2, RALGAPB,
NSMCE3, EIF4G2, NUAK1, RAB5IF, TMEM33, ESCO2, REST, SLC35E3, PRR14, DCAF12, SRSF2, PDSS1, SRFBP1

Link: https://pubchem.ncbi.nlm.nih.gov/compound/5564
